Organism: Homo sapiens
Source: Enrichr library RummaGEO DrugPerturbations 2025
Set type: genes differentially expressed after treatment with a drug or compound
Resource: https://rummageo.com/

Up-regulated or higher (90):
ABRAXAS2, ACER3, ADIPOR2, ADM, AHNAK, AKAP9, AMOTL1, AMPD3, ANK3, ANO1, ARHGEF12, ATL3, ATP5MG, BCCIP, C11orf58, CACNB2, CAPRIN1, CD44, CDK1, CHD4, CHST3, CLSTN2, CORO1B, CPT1A, CTBP2,
CTNND1, DENND5A, DGKZ, DHX32, DKK1, DKK3, DPP4, EIF4G2, FADS2, FAM111A, FNBP4, FOXM1, GAPDH, GLYAT, GRAMD1B, HKDC1, HNRNPF, HSPA8, ILK, LDHA, LRRTM3, MBNL1, MCAM, MDK, MGLL,
MKI67, MYH9, NAT10, NCAPD2, NEBL, NRP1, NUCB2, NUDT22, NUP205, OAF, PLCB3, PLXDC2, PRDX5, PREX1, PRTFDC1, PSMD13, PTEN, PTPRE, PTPRJ, RPL27A, RRM1, SERINC5, SERPINH1, SLC1A2, SORCS1,
SORL1, SPOCK2, SRPRA, STIP1, SUGP2, SWAP70, TAF10, TLN1, TSPAN9, UROS, VEGFB, WEE1, YARS1, ZFP91, ZHX1

Down-regulated or lower (17):
- BEND7 (BEN domain containing 7)
- FAM107B (family with sequence similarity 107 member B)
- FAT3 (FAT atypical cadherin 3)
- FRAS1 (Fraser extracellular matrix complex subunit 1)
- FREM2 (FRAS1 related extracellular matrix 2)
- LAMA2 (laminin subunit alpha 2)
- MACROH2A2 (macroH2A.2 histone)
- NUDT3 (nudix hydrolase 3)
- PPP1R3B (protein phosphatase 1 regulatory subunit 3B)
- PTCHD4 (patched domain containing 4)
- RPS10-NUDT3 (RPS10-NUDT3 readthrough)
- SH2D3C (SH2 domain containing 3C)
- SLIT3 (slit guidance ligand 3)
- TSPAN11 (tetraspanin 11)
- UBE3C (ubiquitin protein ligase E3C)
- UTRN (utrophin)
- ZEB1 (zinc finger E-box binding homeobox 1)

Set: GSE249544,GSE249637 9 V 0 TEMOZOLOMIDE HUMAN
Study: GSE249544, GSE249637
